Organism: Rattus norvegicus
Source: Enrichr library DrugMatrix
Set type: genes differentially expressed in rat or human cells and tissues after a compound
Resource: https://ntp.niehs.nih.gov/drugmatrix/

Up-regulated or higher (279):
Hnrnpk, Yars1, Park7, Hibadh, Pgk1, Cdc50a, Hsd17b10, Decr1, Rps19, Pcca, Cnot10, Slc25a30, Irak1, Itprid2, Ndufv2, Tomm20, Comt, Atg12, Psat1, Retreg1, Chdh, Ncbp1, Xpc, Plcg1, Rps17,
Pyroxd2, Popdc2, Rilpl2, Pmpca, Ywhae, Mtarc2, Atp5mc1, Tmed9, Eif5b-ps1, Etfb, Selenoh, Ubl3, Ddx21, Lyz2, C10h5orf15, Atp5mc3, Tmod3, Gk, Rnf128, G0s2, Anxa1, Tmem252, Abhd17c, Mtss1, Rbp1,
Tacr1, Phb2, Ndufs6, Zfand6, Son, Rps3a, Akap17a, Rfk, Ltap1, Spp1, Acy1, Dyrk2, Nptn, Bag1, Gabarap, Rps5, Nipsnap1, Pon2, Gpc4, Ndufs2, Rmi1, Rida, Uqcrc2, Fcho2, Mrpl27,
Ndufb7, Smim26, Cct2, Pdcd2, Nit2, Pitrm1, Fgf9, Rpl23, Calb1, Tm9sf2, Cldnd1, Fbxo22, Pcbp1, Nme2, Itgb1, Lsm5, Lgalsl, Brk1, Sephs2, Rreb1, Hmgb1, Fam98c, Fth1, Uba2, LOC690109,
Stt3b, Actr10, Dlat, Slc16a1, Adh1c, Chpt1, Ndufa5, Anpep, Ibsp, Pgcka1, Ybx1, Lamtor2, Kdelr2, Msl2, Cd74, Dars1, Krcc1, Hao2, Dstn, Uhrf2, Rab5if, Ankrd13c, Cox7b, Ctsl, Rmdn1,
Nlgn2, Thada, Pgam1, Atp1b1, Aadat, Snx2, Tmem150a, Tfam, Ybx3, Ndfip1, Snrnp27, Ece1, Tmem11, Bex3, Amfr, Vegfa, Rbis, Ivns1abp, Nifk, Glod4, Tceal8, Psmb4, Sptbn1, Chchd3, As3mt,
Ikzf5, St3gal6, Tcp1, Cops2, Dpys, Pck1, Rps7-ps20, Npm1, Ndufa3, Rnpc3, Chmp5, Gclm, Pnp, Plpbp, Cic, Uqcrh, Rps20, Defb1, Esd, Ppfibp1, Rbbp7, Ran, Acsl4, Mgp, Selenof,
F3, Aasdhppt, Ehd1, Eci3, G3bp2, Nudt4, Stard7, Bkgd, Mif, Glul, Tmed7, Timm8a1, Lactb2, RT1-DMb, Klk1b3, Araf, Id2, Pdcd6ip, Tgoln2, Spop, Psma5, Trpm7, Rack1, Zwint, Ccl6,
Timm10, Eif3h, Wsb2, Sult1c2a, Ndrg1, Rpl35a, Bckdhb, Rps8, Dhx38, HIAT1, Pfdn2, Acat1, Vdac2, Paics, Fam98a, Psma2, Acox1, Rnasek, Fyttd1, Slc30a9, Ninj1, Jade1, Rpl29, Qki, Fam162a,
Zc3h15-ps3, Ddx27, Eif4e, Ppcs, Hspe1, Sdcbp, Btf3l4, Vdac3, Glod5, Umod, Snrpel1, Tmem183a, Hdip1, Usp33, Slc4a4, Churc1, Zfp638, Lmbrd1, Cyp2e1, Commd5, Egf, Stmn1, Rpsa, Eef1b2, Cept1,
Apcs, Clta, Acaa2, Rbm8a, Cfl1, Ptpn11, Luc7l2, Memo1, Pts, Tmem51, Rnaset2, Fbxw5, Ugp2, Camk2n1, Ggh, Palm2akap2, Atp5mf, Pacc1, Cltc, Atp5f1a, Ptcd3, Rpl32, Chd1l, Aldh6a1, Glrx3,
Sorbs1, Lypla1, Rab11fip3, Pecr

Down-regulated or lower (321):
Abcf1, Abhd14b, Acadvl, Acsm2, Acss2, Acta2, Agrn, Agxt2, Akr1a1, Akr1b1, Akr7a3, Alb, Amacr, Anapc11, Anapc2, Anxa5, Ap2m1, Apoc1, Asic3, Atf3, Atp1b3, Atp5f1c, Atp5f1d, Atp5mc2, Atp5pb,
Atp5po, Atp6v0b, Atp6v1c1, Atp6v1h, Brd2, Bri3, Bsg, Btf3, Btg2, C18h18orf32, C5h1orf210, Calml4, Canx, Cavin3, Ccdc47, Ccng1, Cd63, Cdo1, Cela1, Ces1c, Chd4, Cib1, Cisd1, Cisd3, Clcnka,
Cltrn, Coa5, Copb2, Coprs, Cops9, Cryab, Crym, Cstb, Ctdsp1, Cth, Ctsh, Cuta, Cxcl12, Cyb5a, Cycs, Cyp4b1, Dao, Ddc, Dek, Depp1, Derl1, Dio1, Dnpep, Dpp4, Dpp7,
Dram2, Dus1l, Dusp2, Eef2, Eif2s1, Eif3g, Eif5, Emc3, Entpd4, Ethe1, Eva1b, Ezr, Fahd2a, Farsb, Fbp1, Flna, Fmo1, Folr1, Fuom, Fxyd2, Gadd45a, Gamt, Gatm, Gc, Gclc,
Glyatl2, Gmfg, Gnb1, Golga4, Gpha2, Gprc5c, Grhpr, Gsta2, Gsta3, Gstp1, Gstt3, Guk1, H1f0, Haao, Hacl1, Hbs1l, Hcfc1r1, Herpud1, Hfe, Hif1a, Higd2a, Hipk1, HIST1H4B, Hnmt, Hoga1,
Hpn, Hspa5, Hspa8, Iah1, Idh3g, Igfbp2, Igfbp5, Inmt, Isyna1, Itm2c, Jun, Katnbl1, Kcna2, Kgd4, Khk, Kifc1, Krt7, Lage3, Lamp1, Lamtor1, Laptm4b, Ldha, Lias, Lrp2, Lrpap1,
Macrod1, Manbal, Manf, Marchf6, Mbd3, Mcee, Me1, Mgat1, Mgst1, Mpc1, Mrfap1, Mrpl15, Mrpl28, Mrpl32, Mrps23, Mrps25, Mrps35, Mrps5, Mrps7, Msmo1, Msrb1, Mtch2, Mtm1, Nat8f3, Naxe,
Ncln, Ndufb11, Ndufb8, Ndufs7, Nedd4, Nherf1, Nid2, Nit1, Nptxr, Nubp1, Odc1, Osgin1, P4hb, Pah, Papss1, Paxx, Pbld1, Per1, Pfdn1, Pgap6, Pklr, Plekha6, Pnpla2, Polr2i, Ppp1ca,
Ppp1cc, Proc, Prodh2, Prph, Prpsap2, Psma1, Psma4, Psmb3, Psmb7, Psmd11, Psmd13, Psmd3, Psmd4, Psme1, Psph, PTHR1, Pttg1ip, Puf60, R3hcc1, Rab11a, Rab11b, Rab29, Rap1gap, Rarres2, Rbpms2,
Retsat, RGD1561181, Rhoc, Rin2, Rnf10, Rnf5, Rpl10, Rpl12, Rpl21, Rpl39, Rpl6, Rps10, Rps11, Rps15, Rps6, Rras2, Rrp7a, RT1-Da, S100a1, S100a16, S100a4, Sar1b, Scnm1, Scoc, Sdhb,
Selenbp1, Septin4, Serf2, Serpinh1, Sertad1, Sf3b2, Sfr1, Shmt2, Slc17a5, Slc22a1, Slc22a12, Slc22a18, Slc22a2, Slc25a10, Slc25a4, Slc25a45, Slc27a2, Slc37a4, Slc38a2, Slc3a1, Slc6a18, Slc7a12, Smad5, Snn, Snw1,
Snx3, Sparc, Spats2, Spp2, Srrm2, Srsf3, Srsf5, Stmp1, Tagln2, Taldo1, Tbca, Tff3, Thnsl2, Tln1, Tmbim6, Tmem14c, Tmem176a, Tmem223, Tmem50b, Tmem53, Tmlhe, Tnfsf12, Tns1, Tpm4, Tprg1l,
Tpt1, Trappc6a, Trir, Tsc22d1, Tst, Ttc1, Tuba1b, Tubb4b, Txn1, Ube2b, Usp2, Uxt, Vps25, Vps29, Vps51, Washc3, Wbp2, Wwc2, Ypel3, Zfp354a, Zfp36

Gene set: 6-Methoxy-2-Naphthylacetic Acid-360 mg/kg in Saline-Rat-Kidney-0.25d
